Organism: Rattus norvegicus
Source: Enrichr library DrugMatrix
Set type: genes differentially expressed in rat or human cells and tissues after a compound
Resource: https://ntp.niehs.nih.gov/drugmatrix/

Up-regulated or higher (295):
Eif5, Tarbp2, Tmem82, Decr1, Ldhb, Cox14, Actl6a, Rpl6, Psmb3, Fxyd2, Bri3, Mterf4, Dram2, Dcn, LOC364802, Coa4, Psme1, Mtch2, Atp5pb, Timm23, Mrfap1, Pdrg1, Retsat, Urod, Atp6ap2,
Sft2d1, Hprt1, Smim8, Acaa1b, Pttg1ip, Yipf5, Slc22a5, Slc27a2, Alad, C18h18orf32, Gars1, Slc6a13, Akr7a3, Tcp1, Tmem69, Hspa8, Guk1, Mrps12, Tmem223, Mrps31, Hbp1, Cd302, Fcf1, Macrod1, Clns1a,
Cisd1, Vps29, Tmem97, Mrps7, Ctsf, Thap3, Lamtor1, Clybl, Mlycd, Ivns1abp, G0s2, Cp, Nae1, Zfp746, Bola1, Creg1, Araf, Nudt7, Atp6v1c1, Cdk1, Fam120a, Mrpl50, Prdx2, Eif3g, Lias,
Crym, Rack1, Tmem14c, Exosc4, Acadl, Adtrp, Ovca2, Tprg1l, Pnrc2, Nipsnap1, Psma1, Pole4, Hadh, Timm17a, Adi1, Sec11a, Nxt1, C1h11orf58, Rps10, Pex11a, Slc31a2, Kynu, Dynll2, Psmd3, Fam98a,
Cmc1, Polr2c, Ndufb8, Farsb, Sc5d, Pccb, Usp5, Fmc1, Vnn1, Tfrc, Txn1, Herpud1, Rheb, Itpa, Odc1, Psmd6, Yrdc, Acadvl, Npc2, Cbr4, Grpel1, Sar1b, RGD1565157, Baz1b, Adh1c,
Plrg1, Dpp7, Mrps33, Pdk4, Ndufs7, Ttc1, Acox1, Mtarc1, Slc25a30, Ubl4a, Hadhb, Acta2, Apoa1, Rraga, Mrpl17, Ren, Higd2a, Atp6v1h, Idh3g, Prps1, Trir, Prdx1, Dnajc15, Jagn1, Ube2b,
Neurl2, Cd63, Mcee, Acsl3, Ces1c, Rtl8a, Ndufaf8, Tmem126a, Hacd2, Rhoc, Sod1, Mrpl28, Lage3, Atp1b1, Mrps24, Gnmt, Gadd45gip1, Ptges2, Iah1, Slc22a12, RGD1561181, Ehhadh, Cox19, Cops9, Fgf9,
Cpt2, Mrpl15, Epcam, Jade1, St3gal6, Tceal9, Mat2b, Tmem256, Psma6, Gadd45a, Eif2s1, Aldh3a2, Pgam1, Rps6, Rab11a, Sub1, Inmt, Nedd8, Bdh2, Ppa1, Nfe2l2, Bzw1, Cd36, Kgd4, Tmed10,
Ephx2, Ube2r2, Mrps16, Ldhal1, Ephx1, Wdr12, Mrps23, Timm13, Phb2, Vdac2, Rps19, Ftcd, Hikeshi, Chkb, Gda, Paxx, Pxmp4, Ciapin1, Pbld1, Cltrn, Unc50, Apoe, Gstp1, Uqcc2, Rangrf,
Gtf2b, Igfbp3, Kansl2, S100a16, Tle5, Mtarc2, Psmb7, Mcrip2, C5h1orf210, Rpl21, Use1, Slc25a20, Pitpnb, Sephs1, Npm1, Jtb, Ldha, Cmbl, Psmg1, Tubb4b, Dpys, Ntmt1, Glyatl2, Shmt2, Trappc6a,
Gask1b, Cdv3l1, Tmed7, Rpl12, Uso1, Usp3, Acsl4, Rab11b, Vps25, Gsta2, Cyp4a8, Dmac1, Hacl1, Gpx8, Pnp, Itm2c, Fth1, Laptm4b, Babam2, Mrps5, Immt, Lypla2, Prodh2, Ugdh, Cpt1a,
Gc, Acadm, Polr2g, Ndufa5, Plpp6, Sccpdh, Csde1, Rpl10a, Tmem50a, Ndufb11, Acsl1, Hspe1, Naxe, Cyb5a, Hddc3, Acaa2, Cdc42, Rpp14, Xylb, Timm21

Down-regulated or lower (305):
Aadat, Abhd14b, Abhd17c, Acat1, Acss2, Acy1, Adhfe1, Adora3, Auh, Agtrap, Ak4, Akr1a1, Aldh6a1, Amfr, Anapc5, Ankrd13c, Anpep, Apcs, Arf4, Arid2, Arl2bp, Arl8b, Aspa, Atp5f1a, Atp5f1c,
Atp5f1d, Atp5mc1, Atp5mc3, Atp5mf, Atp5po, Atp6v0b, Atp6v1a, Atrnl1, Bach1, Bcap31, Bkgd, Btf3, C10h5orf15, C1qbp, C7h8orf82, Ca2, Calb1, Calm3, Calml4, Camk2n1, Cbs, Ccn2, Ccni, Cd74, Cdc50a,
Cdh1, Cenatac, Cfl1, Chchd3, Chd1l, Chpt1, Clk2, Clta, Cltc, Cnn3, Col4a5, Col6a3, Cox5a, Cox7b, Cpeb4, Cr1l, Cryab, Cryz, Cs, Ctsl, Cxcl12, Cxxc5, Cycs, Cyp2e1, Dao,
Dcxr, Defb1, Dgkg, Dnttip2, Dpp4, Dstn, Dusp7, Ece1, Eef1b2, Ehd1, Enpep, Eps8l2, Esd, Etfb, Ethe1, Ewsr1, Ezr, Fahd2a, Fbln5, Fbp1, Fbxo22, Fermt2, Fibp, Fmo3, Fundc1,
G6pc1, Gabarap, Galm, Galnt11, Gatad1, Gatm, Gclc, Gdi2, Ggh, Glb1, Glod5, Glul, Gpx3, Gspt1, Gsta3, H1f0, Hand1, Hexa, HIAT1, Hibadh, Hmga2, Hmgb1, Hmgn1, Hnrnpk, Hnrnpm,
Hsbp1, Hsd11b2, Hspa5, Id2, Igfbp5, Ipmk, Irf2bpl, Itgb1, Kank1, Kdelr1, Kdelr2, Kiaa1191, Krt7, L3hypdh, Lactb2, Lamp1, Lamtor2, LOC100910973, LOC103690178, LOC120102456, LOC685548, LOC690109, Lrp2, Lrpap1, Lsm14a,
Ltap1, Lypla1, Lyz2, Mag, Marchf6, Mdh2, Mgat4b, Mgll, Mgp, Mif, Mpc1, Mpp1, Mrpl41, Mrps35, Msrb1, Mxd4, Myh9, Ncbp1, Ndrg1, Ndufa3, Ndufb5, Ndufb7, Ndufs2, Ndufv2, Nfib,
Nherf1, Nid2, Ninj1, Nlgn2, Nme2, Nnt, Nptn, Nrep, Nudt4, Oplah, Os9, Osgin1, Pabir1, Pacc1, Pah, Palm2akap2, Park7, Pcbp1, Pcca, Pck1, Pdia3, Pecr, Perp, Plac8, Plekha1,
Plekhb2, Pon2, Popdc2, Ppfibp1, Ppp2cb, Prelid1, Prpf38b, Prph, Psat1, Psph, Ptpn11, Pts, Pyroxd2, Rab11fip3, Rab5if, Rbbp7, Rbis, Rfk, RGD1563521, Rida, Rin2, Rnasek, Rnaset2, Rnf130, Rnf5,
Rpl10, Rpl29, Rpl32, Rpl39, Rps11, Rps17, Rps20, Rps8, Rpsa, Rtcb, Sdcbp, Sdhd, Selenof, Selenop, Sert1, Sesn1, Slc22a2, Slc30a9, Slc37a4, Slc3a1, Slc3a2, Slc4a4, Slc6a8, Slc7a12, Snrpb,
Snw1, Son, Sorbs1, Sostdc1, Spp1, Sptbn1, Srrm2, Srsf5, Ssna1, Stard7, Stmn1, Sult1c2a, Sypl1, Tacr1, Tagln, Tagln2, Tardbp, Tceal8, Tff3, Tgm2, Tgoln2, Tm9sf1, Tm9sf2, Tmem176a, Tmem183a,
Tmlhe, Tns1, Tomm20, Tpcn1, Tpt1, Trak1, Trim35, Tsc22d1, Tspan3, Ubl3, Ugp2, UGT1A6, Umod, Upb1, Uqcrc2, Uqcrh, Vdac3, Vegfa, Vrk3, Washc2c, Wbp2, Wdr1, Wdr83os, Wls, Wsb2,
Ybx1, Ybx3, Zfp36l1, Zfp598, Zfp638

Set: Bezafibrate-617 mg/kg in Corn Oil-Rat-Kidney-1d
